# Phenytoin (sodium)_PANC-1

Organism: Homo sapiens
Source: Harmonizome dataset Tahoe Therapeutics Tahoe 100M Perturbation Atlas
Set type: drug perturbation
Association: gene-drug perturbation associations by differential expression of gene following drug perturbation
Measurement: gene expression by RNA-seq

Phenytoin (sodium) perturbation in PANC-1 cell line (Tahoe Therapeutics)

Increased expression (100):
ACTN4, VCL, AHNAK, LOC112694756, THSD4, VIM, KCNMA1, SEMA4B, HSPA5, SLC35F3, PLEC, SERPINE1, AHNAK2, FLNA, EGR1, HSPG2, RPS24, HIVEP3, RNF213, EEF2, EIF4H, NAV2, GNPDA1, UBASH3B, EGFR,
SLC6A6, TNS3, TPT1, SCD, TUBB, PRRC2A, HMGA2, CMIP, COL18A1, SLC12A7, EEPD1, AKT2, LPP, HDLBP, NPAS2, ITGA3, CTSD, IGF1R, FHL2, ELL2, CD109, ERGIC1, SEPTIN9, CD59, PTPRF,
CAVIN1, ATG7, MARS1, MACF1, MCL1, MSRB3, SMURF1, IER3, MYO1E, UAP1, JUN, KLF6, FKBP10, ACTN1, ZNF546, DYNC1H1, TRIO, RASAL2, KLF7, MYO10, NEK6, RPLP1, L1CAM, PAK4, SLC25A36,
VPS37B, HNRNPH1, CANT1, KRT18, RNF220, SLC39A14, PRSS23, ZYX, TMSB10, RPLP0, RERE, PTPRJ, AGO1, ARRB1, HIPK2, PRDM16, RAB7A, LPCAT1, NUMA1, EXT1, PSMC4, BLTP2, FASN, CLMN, DLL3

Decreased expression (100):
ERRFI1, KTN1, ZFP36, AKAP12, RPS2, JMJD1C, PABPC1, RPS16, CENPF, NPM1, PTMA, GAPDH, UACA, ITGA2, RPS12, SAMD4B, TXNRD1, TBC1D8, LUC7L3, P4HA1, TOP2A, CRIM1, ZNF292, DSTN, ASPH,
APLP2, FNDC3B, CDK19, ZCCHC7, SPAG9, NAP1L1, SBF2, MT2A, SEPTIN7, CSNK1A1, USP34, IGF2BP3, NUCKS1, WWTR1, HSP90AA1, TAF15, KMT2E, TAF1D, ANLN, GOLGA4, RPL37A, RPL7, ARRDC3, VMP1, SNX14,
PNISR, HERC4, EIF4G2, SETD5, SPATS2L, RPS6, PDIA3, BRD2, WASF2, SMAD3, GLCCI1, ARHGAP29, TPX2, MKI67, HSP90B1, IPO7, THOC2, NKTR, PDE3B, SMG1, ARHGEF12, FBL, RBM39, SET, ANKRD12,
PTEN, B2M, YAP1, PTP4A2, RSF1, KMT2A, RPL21, RBM25, ARID4B, HSP90AB1, PKN2, YBX1, PPFIBP1, UBXN4, CCDC88A, RDX, MATR3, RPS8, MYBL1, EIF3A, FTL, TPR, KDM2A, STAT1, PCBP2
